# BRD-K24496482_SB590885_HT29_24_h_1.11_um

Organism: Homo sapiens
Source: Harmonizome dataset LINCS L1000 CMAP Signatures of Differentially Expressed Genes for Small Molecules
Set type: small molecule perturbation
Association: gene-small molecule associations by differential expression of gene following small molecule perturbation
Measurement: gene expression by L1000 assay

Increased expression (130):
- CALML4 (calmodulin like 4)
- SESN1 (sestrin 1)
- PROS1 (protein S)
- PBXIP1 (PBX homeobox interacting protein 1)
- SLC35E2B (solute carrier family 35 member E2B)
- SRRM2 (serine/arginine repetitive matrix 2)
- ARL6IP5 (ARF like GTPase 6 interacting protein 5)
- PLCB4 (phospholipase C beta 4)
- FOLR1 (folate receptor alpha)
- RBKS (ribokinase)
- ALDOC (aldolase, fructose-bisphosphate C)
- SEMA6A (semaphorin 6A)
- SH3BGRL (SH3 domain binding glutamate rich protein like)
- SELENOP (selenoprotein P)
- RPS4Y1 (ribosomal protein S4 Y-linked 1)
- MSLN (mesothelin)
- TNNT1 (troponin T1, slow skeletal type)
- SGCB (sarcoglycan beta)
- IFI27 (interferon alpha inducible protein 27)
- CASP6 (caspase 6)
- 1060P11.3
- TSPAN31 (tetraspanin 31)
- H2AC6 (H2A clustered histone 6)
- SLC1A1 (solute carrier family 1 member 1)
- MXI1 (MAX interactor 1, dimerization protein)
- CTSB (cathepsin B)
- RNASE6 (ribonuclease A family member 6)
- GPX3 (glutathione peroxidase 3)
- ADIRF (adipogenesis regulatory factor)
- HLA-DQA1 (major histocompatibility complex, class II, DQ alpha 1)
- F13A1 (coagulation factor XIII A chain)
- H2AC25 (H2A clustered histone 25)
- H2BC5 (H2B clustered histone 5)
- HERC6 (HECT and RLD domain containing E3 ubiquitin protein ligase family member 6)
- BTG1 (BTG anti-proliferation factor 1)
- CLIC5 (CLIC family member 5)
- RAB17 (RAB17, member RAS oncogene family)
- HMGCL (3-hydroxy-3-methylglutaryl-CoA lyase)
- NEDD9 (neural precursor cell expressed, developmentally down-regulated 9)
- TSC22D3 (TSC22 domain family member 3)
- TOX (thymocyte selection associated high mobility group box)
- PCCA (propionyl-CoA carboxylase subunit alpha)
- SLC6A8 (solute carrier family 6 member 8)
- PCK1 (phosphoenolpyruvate carboxykinase 1)
- TUBA1A (tubulin alpha 1a)
- PTPRK (protein tyrosine phosphatase receptor type K)
- SEMA3C (semaphorin 3C)
- SOX4 (SRY-box transcription factor 4)
- OAS1 (2'-5'-oligoadenylate synthetase 1)
- HBB (hemoglobin subunit beta)
- DECR1 (2,4-dienoyl-CoA reductase 1)
- BNIP3L (BCL2 interacting protein 3 like)
- REG1A (regenerating family member 1 alpha)
- QPCT (glutaminyl-peptide cyclotransferase)
- SLC1A4 (solute carrier family 1 member 4)
- CAT (catalase)
- SLC67A1 (solute carrier family 67 member 1)
- SPINK1 (serine peptidase inhibitor Kazal type 1)
- IFI44 (interferon induced protein 44)
- CCN3 (cellular communication network factor 3)
- TXNIP (thioredoxin interacting protein)
- AKR1C3 (aldo-keto reductase family 1 member C3)
- CFTR (CF transmembrane conductance regulator)
- PLEKHB1 (pleckstrin homology domain containing B1)
- SELENBP1 (selenium binding protein 1)
- SCD (stearoyl-CoA desaturase)
- COL11A1 (collagen type XI alpha 1 chain)
- MX1 (MX dynamin like GTPase 1)
- DDX42 (DEAD-box helicase 42)
- ACKR3 (atypical chemokine receptor 3)
- MVP (major vault protein)
- PBLD (phenazine biosynthesis like protein domain containing)
- SPP1 (secreted phosphoprotein 1)
- FABP1 (fatty acid binding protein 1)
- ERBB3 (erb-b2 receptor tyrosine kinase 3)
- EFNA1 (ephrin A1)
- RSRP1 (arginine and serine rich protein 1)
- PHYH (phytanoyl-CoA 2-hydroxylase)
- FUCA1 (alpha-L-fucosidase 1)
- CYP4B1 (cytochrome P450 family 4 subfamily B member 1)
- SNHG32 (small nucleolar RNA host gene 32)
- FOXO4 (forkhead box O4)
- PSMB8 (proteasome 20S subunit beta 8)
- NUPR1 (nuclear protein 1, transcriptional regulator)
- CFB (complement factor B)
- CHMP2A (charged multivesicular body protein 2A)
- UGDH (UDP-glucose 6-dehydrogenase)
- CAMK2N1 (calcium/calmodulin dependent protein kinase II inhibitor 1)
- ORAI3 (ORAI calcium release-activated calcium modulator 3)
- PRUNE2 (prune homolog 2 with BCH domain)
- MATN2 (matrilin 2)
- PDCD4 (programmed cell death 4)
- IFI44L (interferon induced protein 44 like)
- ASAH1 (N-acylsphingosine amidohydrolase 1)
- AMACR (alpha-methylacyl-CoA racemase)
- TMPRSS3 (transmembrane serine protease 3)
- WIPI1 (WD repeat domain, phosphoinositide interacting 1)
- EEF1A2 (eukaryotic translation elongation factor 1 alpha 2)
- CD99 (CD99 molecule (Xg blood group))
- PIK3IP1 (phosphoinositide-3-kinase interacting protein 1)
- NRCAM (neuronal cell adhesion molecule)
- IFI6 (interferon alpha inducible protein 6)
- RNASE1 (ribonuclease A family member 1, pancreatic)
- KRT20 (keratin 20)
- CRIP1 (cysteine rich protein 1)
- ISG15 (ISG15 ubiquitin like modifier)
- NPC2 (NPC intracellular cholesterol transporter 2)
- ITM2C (integral membrane protein 2C)
- DNAJB2 (DnaJ heat shock protein family (Hsp40) member B2)
- DDX60 (DExD/H-box helicase 60)
- DEFB1 (defensin beta 1)
- ABAT (4-aminobutyrate aminotransferase)
- IFIT1 (interferon induced protein with tetratricopeptide repeats 1)
- DENND2D (DENN domain containing 2D)
- DKK3 (dickkopf Wnt signaling pathway inhibitor 3)
- STXBP1 (syntaxin binding protein 1)
- MTMR11 (myotubularin related protein 11)
- CDH17 (cadherin 17)
- TNNC1 (troponin C1, slow skeletal and cardiac type)
- GPR137B (G protein-coupled receptor 137B)
- N4BP2L2 (NEDD4 binding protein 2 like 2)
- MAPT (microtubule associated protein tau)
- PEG10 (paternally expressed 10)
- NEBL (nebulette)
- ATP6V1D (ATPase H+ transporting V1 subunit D)
- SERF2 (small EDRK-rich factor 2)
- YPEL5 (yippee like 5)
- NMRK1 (nicotinamide riboside kinase 1)
- ALDH2 (aldehyde dehydrogenase 2 family member)
- INPP4B (inositol polyphosphate-4-phosphatase type II B)

Decreased expression (97):
- HK2 (hexokinase 2)
- ODC1 (ornithine decarboxylase 1)
- POLD2 (DNA polymerase delta 2, accessory subunit)
- RANBP1 (RAN binding protein 1)
- NR3C1 (nuclear receptor subfamily 3 group C member 1)
- MMP7 (matrix metallopeptidase 7)
- HMGB2 (high mobility group box 2)
- CEP55 (centrosomal protein 55)
- MCM6 (minichromosome maintenance complex component 6)
- LMNB2 (lamin B2)
- MCM4 (minichromosome maintenance complex component 4)
- CDC25A (cell division cycle 25A)
- COL6A1 (collagen type VI alpha 1 chain)
- RRM2 (ribonucleotide reductase regulatory subunit M2)
- SNX10 (sorting nexin 10)
- CCP110 (centriolar coiled-coil protein 110)
- CPB1 (carboxypeptidase B1)
- SNRPD1 (small nuclear ribonucleoprotein D1 polypeptide)
- MYBL2 (MYB proto-oncogene like 2)
- TMEM158 (transmembrane protein 158)
- FOSL1 (FOS like 1, AP-1 transcription factor subunit)
- LBR (lamin B receptor)
- SMC2 (structural maintenance of chromosomes 2)
- NPM3 (nucleophosmin/nucleoplasmin 3)
- H2AX (H2A.X variant histone)
- UBE2C (ubiquitin conjugating enzyme E2 C)
- DBF4 (DBF4-CDC7 kinase regulatory subunit)
- IFRD2 (interferon related developmental regulator 2)
- DLGAP5 (DLG associated protein 5)
- VRK1 (VRK serine/threonine kinase 1)
- DUSP6 (dual specificity phosphatase 6)
- LTF (lactotransferrin)
- GAL (galanin and GMAP prepropeptide)
- BYSL (bystin like)
- FOXM1 (forkhead box M1)
- IER3 (immediate early response 3)
- EEF1E1 (eukaryotic translation elongation factor 1 epsilon 1)
- PTGS2 (prostaglandin-endoperoxide synthase 2)
- FST (follistatin)
- TRBC1 (T cell receptor beta constant 1)
- ABCE1 (ATP binding cassette subfamily E member 1)
- CDC6 (cell division cycle 6)
- FBL (fibrillarin rRNA 2'-O-methyltransferase)
- CTNNAL1 (catenin alpha like 1)
- PPIF (peptidylprolyl isomerase F)
- ITGA6 (integrin subunit alpha 6)
- DTL (denticleless E3 ubiquitin protein ligase adapter)
- NME1 (NME/NM23 nucleoside diphosphate kinase 1)
- BOP1 (BOP1 ribosomal biogenesis factor)
- TSPAN4 (tetraspanin 4)
- SFRP1 (secreted frizzled related protein 1)
- RFC3 (replication factor C subunit 3)
- CDC20 (cell division cycle 20)
- PLK1 (polo like kinase 1)
- KIF18B (kinesin family member 18B)
- MELK (maternal embryonic leucine zipper kinase)
- HPRT1 (hypoxanthine phosphoribosyltransferase 1)
- NR2F2 (nuclear receptor subfamily 2 group F member 2)
- NEK2 (NIMA related kinase 2)
- FAM216A (family with sequence similarity 216 member A)
- ANP32E (acidic nuclear phosphoprotein 32 family member E)
- CCDC86 (coiled-coil domain containing 86)
- CSE1L (chromosome segregation 1 like)
- CKS1B (CDC28 protein kinase regulatory subunit 1B)
- KRT15 (keratin 15)
- POLE2 (DNA polymerase epsilon 2, accessory subunit)
- UBE2S (ubiquitin conjugating enzyme E2 S)
- BIRC5 (baculoviral IAP repeat containing 5)
- GINS2 (GINS complex subunit 2)
- SUV39H1 (SUV39H1 histone lysine methyltransferase)
- TMPO (thymopoietin)
- YKT6 (YKT6 vesicular SNARE protein)
- MAD2L1 (mitotic arrest deficient 2 like 1)
- FABP5 (fatty acid binding protein 5)
- KLHL7 (kelch like family member 7)
- SRM (spermidine synthase)
- MCM10 (minichromosome maintenance 10 replication initiation factor)
- SYNCRIP (synaptotagmin binding cytoplasmic RNA interacting protein)
- MRPS2 (mitochondrial ribosomal protein S2)
- TSR1 (TSR1 ribosome maturation factor)
- NIBAN1 (niban apoptosis regulator 1)
- ENG (endoglin)
- SPATS2L (spermatogenesis associated serine rich 2 like)
- CDK1 (cyclin dependent kinase 1)
- CHEK2 (checkpoint kinase 2)
- SKP2 (S-phase kinase associated protein 2)
- AURKA (aurora kinase A)
- BUB1 (BUB1 mitotic checkpoint serine/threonine kinase)
- COTL1 (coactosin like F-actin binding protein 1)
- TYMS (thymidylate synthetase)
- PRC1 (protein regulator of cytokinesis 1)
- CCNA2 (cyclin A2)
- BTG3 (BTG anti-proliferation factor 3)
- NOP16 (NOP16 nucleolar protein)
- KIF20A (kinesin family member 20A)
- ITGB1BP1 (integrin subunit beta 1 binding protein 1)
- COL6A2 (collagen type VI alpha 2 chain)
